BRD-K79222491_2-morpholino-9-(thiophen-3-yl)-N-((5-(trifluoromethyl)-1H-benzo[d]imidazol-2-yl)methyl)-9H-purin-6-amine_A549_24.0_h_10.0_um
Homo sapiens, Harmonizome dataset LINCS L1000 CMAP Signatures of Differentially Expressed Genes for Small Molecules

Set type: small molecule perturbation
Association: gene-small molecule associations by differential expression of gene following small molecule perturbation
Measurement: gene expression by L1000 assay

Increased expression (126):
TRPS1 TMEM158 ALB VGLL1 NEBL COL11A1 SPINT1 CCL2 HMGN4 CXCL10 CCL4 PRTN3 CTSK FHOD3 KRT19 SPARC CLEC10A SOX11 MMP12 ST6GALNAC5 VTCN1 DPYSL3 THBS1 CD24 ASPN
FHL1 1060P11.3 YME1L1 ANGPTL2 CDC50B CASP1 SERPINA1 AQP1 TPBG IGFBP7 AIDA AREG IGFBP5 C3AR1 IL7R RGS5 SCUBE2 COL3A1 ECM1 HLA-DQB1 NPIPB3 ZNF91 OBSL1 GPNMB SLCO3A1
PTGS1 PDLIM3 XIST PCK1 TCF4 RARRES2 ROBO1 G0S2 TFAP2A SPARCL1 MEIS1 GUCY1B1 SH3BGRL DKK3 RGS16 RNF125 STON1 AZGP1 COL10A1 CLCA4 ATF3 CLC ARMCX1 IGSF6 IDO1
STC1 TF COL1A2 ERBB4 A2M CXCL9 TYROBP MYBL1 EXPH5 RAB25 IFITM1 THY1 GLUL FGL2 CD52 PDE4DIP LDOC1 CYBB ITGA4 EPB41L3 CRISP3 PYCARD SULF1 MT1E BEX4
ATM POSTN CPE ALDOB HLA-DQA1 SOCS2 MME CXADR MXRA5 DIAPH2 MEIS2 FILIP1L ADD3 VNN1 INSM1 NR4A2 TMSB15A PKP2 ESRP1 THBS2 RCBTB2 GBP1 GREM1 MMP9 PLA2G7
ZNF331

Decreased expression (121):
AATF, ACACA, ACOT9, AKR1C1, AKR1C2, AKR1C3, ALDH3A1, AMD1, AQP3, ARMCX6, ATP1B1, AURKA, BASP1, BIN1, BNIP3, CA12, CCNA2, CCNB2, CD58, CDC25B, CENPA, CHERP, CHPT1, CIT, CLTA,
CLTC, CSK, CXCL1, CXCL5, CYP1B1, DCK, DDB2, DDX3Y, DDX52, DLGAP5, DUSP4, EIF1AY, EIF5A, FABP5, FSCN1, GALNT10, GCNT3, GLOD4, GRWD1, HMGCS1, HMOX1, HOXB7, HOXC6, HSPA8, IGF1R,
IGFBP4, IMPA2, JPT1, KDM5D, KRT10, LAMB1, LASP1, LBR, LRRC59, MAGED1, MALL, MAPK6, MED24, MELK, MID1IP1, MRPS30, MTUS1, MYO1E, NFIB, NQO1, NR2F2, NUP62, NUP98, PAK4, PARP2,
PBK, PHB1, PIR, PLAC8, PLK1, PMP22, POLE2, PRKCA, PRPS2, PSMD11, PSMD3, PTGES, PUF60, PWP1, RAE1, RBM14, RFC2, RHOB, RPL36AL, RPL37A, RXYLT1, S100P, SEH1L, SLC16A3, SLC7A11,
SMS, ST3GAL5, SUB1, SUV39H1, SYNCRIP, TARS1, TBL1X, TCN1, TIMM9, TLCD3A, TLE1, TMEM97, TMPO, TNFRSF10B, TRIAP1, TSKU, TXLNA, UBAP2, USP22, VAPA, VCP
